Set: Environmental Code Tunes Shape GSE121485 3
Species: Homo sapiens
Database: Enrichr library RNAseq Automatic GEO Signatures Human
Study: GSE121485
Set type: genes differentially expressed between conditions of a GEO RNA-seq study

Up-regulated or higher (250):
AATF, ABCF1, ABCF2, ABR, ADAMTS15, ADCY3, ADPRS, AHSA1, AK4, ALDH18A1, ALDH1B1, ANKRD52, ARHGAP26, ATAD3B, ATP6V0A2, BAG3, BATF3, BCR, BICDL1, BLMH, BRI3BP, BRMS1, BYSL, C11orf24, CACNB3,
CACYBP, CASP7, CCDC86, CCDC88C, CCND3, CCT2, CCT3, CCT4, CCT7, CDC6, CERK, CHCHD3, CHORDC1, CLEC16A, CNN2, COBL, COL27A1, CPA4, CTTN, CUL1, CYB5B, CYB5D1, DCAF13, DDA1, DDX24,
DDX31, DHX16, DHX37, DNAJA1, DNAJC11, EIF4A3, EIF4G1, ELOC, ELOF1, ENDOD1, ERG, EXTL3, FKBP4, FMNL3, FTSJ3, GALE, GALNT10, GARS1, GEMIN4, GEMIN5, GFPT2, GNA12, GNL2, GNPDA1, GOSR2,
GPATCH4, GPR161, GPR37, HARS1, HK1, HMOX2, HNRNPF, HSP90AA1, HSP90AB1, HSPA4, HSPA8, HSPE1, HSPH1, IDH3A, IGSF3, IL27RA, IPPK, IRAK1, ISM1, ITGB1BP1, KIAA1671, KPNB1, LDLRAP1, LETM1, LRRC59,
LSM10, LTV1, MAPK4, MCM10, MED27, METTL13, MGAT5, MON1A, MRPL17, MRPL20, MRTO4, MTCL1, MTRR, MYBBP1A, NAV1, NCOA5, NCS1, NECTIN1, NEK6, NFKB2, NOL10, NOL6, NOLC1, NOP16, NOP2,
NPAS2, NPLOC4, NPTX1, NQO2, NSUN2, NTMT1, NUDC, NUP188, OSBPL5, OTUD7B, PA2G4, PAG1, PAK1IP1, PDCD11, PEA15, PES1, PFDN2, PFKP, PGAM5, PINX1, PITHD1, PLK2, PMM2, PNO1, POLR2C,
POMGNT1, PPARG, PPID, PPIF, PPM1F, PPME1, PPRC1, PRPF4, PSME3, PTDSS1, PTGFRN, PUM3, PUS7, PWP2, RAB7B, RAB8A, RBM14, RBM4, RBPMS2, RELB, RNF216P1, RP11-343C2.11, RRP12, RRP1B, RRP36,
RRP7A, RUNX2, SDC3, SEC61A1, SEPTIN11, SEPTIN9, SF3B4, SH3RF3, SHISAL1, SIPA1L3, SIRAL1, SKP2, SLC12A7, SLC1A3, SLC25A15, SLC26A6, SLC27A2, SLC37A1, SLC38A12, SLC41A1, SLC7A1, SMG5, SMG7, SMIM12, SRA1,
SRP68, SRPRB, STAMBPL1, STIP1, STX11, SUPV3L1, SYT12, TARS1, TATDN2, TCOF1, TCP1, TEX2, TEX261, TIMM23, TLCD3A, TMEM120B, TNPO3, TOMM40, TRAF3, TRIM16, TSPAN9, TSR1, TTC4, TTL, TTLL4,
TUBA1B, TUBB2A, TUBB3, TUBG1, TXLNA, UBC, UBE2G2, UBE2L3, USB1, USP7, UTP14A, UTP20, UTP4, VAV2, VDAC1, VMA12, VOPP1, WARS1, WDR4, WDR77, XPO6, YKT6, ZC3H18, ZFAND3, ZNG1C

Down-regulated or lower (250):
LPL, MBTD1, ANK3, RDH5, CHRNA9, PDE8B, RCBTB1, TMT1A, PEX2, MAMDC2, BMF, WDR31, INSR, APOBR, IFT80, DYRK1B, STAG2, FOXO4, CLTCL1, TP53INP1, RPL32P29, TTC21B, SRGAP2C, MAT2B, TLL1,
SMIM14, C1QTNF3, ARID4A, PPOX, F11R, PILRA, RXRB, PTPRQ, GTF2IRD2B, KCNT2, LEPR, PBLD, NUDT13, TCP11L2, FOXP2, SIPA1L1, HOXC6, ERMAP, SYCE2, FOXN3, FGD4, MGAT3, IGIP, SYNE2, CFL2,
NEK2, NIPAL3, PJA2, TMEM60, BSDC1, BRWD1, THBS3, MKRN1, YPEL5, PZP2P, WDR5B, ARHGAP24, EPHA5, DEPTOR, PAN2, HDAC5, CDNF, MC1R, SIX5, ATOSA, ZXDB, EAPP, ADGRL4, CEP57, HOXC4,
CERT1, GRHL1, LINC03124, CYTH2, KLHDC2, CCDC28A, COBLL1, CHMP1B, CBX7, FANCE, ASF1A, SCART1, CDK19, DSE, GOLGB1, RBL2, GRIN2C, TESK2, SNAP25, SEC22B, MMP24, NAT14, CTC1, ADD3, CDC25C,
IQGAP3, PCMTD1, BAHCC1, MRTFA, SIN3A, ZFTA, ADAMTS6, ARHGAP18, PPM1L, RALGDS, ACBD5, CYBRD1, CDON, C14orf93, CHD6, MEF2D, KLHL5, KIFAP3, ORAI3, RAB5B, PDE1A, TRIQK, CCNDBP1, NFATC4, PPP1R12A,
C2orf68, ARHGAP28, SUN1, MTURN, WDR19, PROCA1, OTULINL, IMPACT, USP54, ULK1, OSER1, STOX2, TMUB2, TXNIP, NEK8, PLEKHA6, CREBRF, PPM1B, RNF150, PBXIP1, DLX4, RAB40B, MXD3, OTUD7A, MARCHF8,
RPS6KA5, HPSE, L3MBTL1, TNKS, NBR1, ST3GAL3, SPIRE2, PDK2, MTMR11, SPSB3, PCMTD2, SLC23A1, APH1B, ZXDA, VMAC, CARF, OXR1, TRIM66, CEP68, AFF1, ATG16L2, SEPSECS, KLHL3, RHOU, KLC4,
CALCOCO1, ABCA5, PLD1, PTPN14, ZBTB26, NUMA1, CEP44, COL4A4, ZKSCAN1, AUH, LGSN, KIAA1958, ZGRF1, ADAMTS10, PAIP2B, YPEL3, CASTOR3P, COL4A3, BICRAL, DCST2, C17orf58, FOXJ2, DAB2, HMGCL, ZNF33A,
TMEM107, ARB2A, USP49, CNGB1, GKAP1, LAIR1, WNK1, AKAP9, PIK3IP1, RP11-726G1.1, TAOK3, CENPF, ALPK1, CREB3L4, HSF4, ASPM, TUT4, CYP4F12, KNTC1, FAM110D, RHOT1, CBX3P2, LTB4R, TLE6, STAT2,
GUCY2EP, ZC3H6, TTBK2, IFT140, KLHL24, ADAMTS13, ADAMTSL1, BRINP3, MEGF9, ACP6, ASB16, SMPD3, RNF38, FAM229A, MYLK4, PDE7B, MXI1, NUF2, WNT5A, HOXB3, RAB11FIP2, DDB2, WDR44, DNHD1, RSF1
